Organism: Homo sapiens
Source: Harmonizome dataset Carcinogenome Chemical Perturbation Carcinogenicity Signatures
Set type: small molecule perturbation
Association: gene-small molecule perturbation associations by differential expression of gene following small molecule perturbation
Measurement: gene expression by L1000 assay

Increased expression (8):
- SQOR (sulfide quinone oxidoreductase)
- FGFR4 (fibroblast growth factor receptor 4)
- TBXA2R (thromboxane A2 receptor)
- MAP2K5 (mitogen-activated protein kinase kinase 5)
- TIPARP (TCDD inducible poly(ADP-ribose) polymerase)
- TRH (thyrotropin releasing hormone)
- ACAA1 (acetyl-CoA acyltransferase 1)
- CLTC (clathrin heavy chain)

Decreased expression (11):
- SGK1 (serum/glucocorticoid regulated kinase 1)
- PCNA (proliferating cell nuclear antigen)
- CCNB1 (cyclin B1)
- HMG20B (high mobility group 20B)
- G3BP1 (G3BP stress granule assembly factor 1)
- VDAC1 (voltage dependent anion channel 1)
- CTNND1 (catenin delta 1)
- ATG3 (autophagy related 3)
- RALGDS (ral guanine nucleotide dissociation stimulator)
- LCN1 (lipocalin 1)
- TXNDC15 (thioredoxin domain containing 15)

Set: CRCGN016_MCF10A.TP53.M_24H:B13
TCDD-dioxin 0.1 um perturbation at 24 h in MCF10A.TP53.M (Carcinogenome)
